Organism: Homo sapiens
Source: Enrichr library LINCS L1000 Chem Pert
Set type: genes differentially expressed after treatment with a drug or compound
Resource: https://clue.io/

Up-regulated or higher (74):
MEIS3P1, LDLRAP1, INF2, PIGF, OTOF, CXCL5, TCP10L3, PPP2R5D, HNRNPL, RAB3GAP2, ATP6V0E1, CCNA2, TGOLN2, LMO4, KCND2, XK, SEC63, COCH, NEU2, GOLGA1, MTMR7, ADAMTS8, BAIAP2, NCR3, L1CAM,
MELK, CTRB2, GHR, SNHG20, KIF15, DNMT1, KLHL35, CALCRL, AKR1C2, DNM1L, ETV2, APOA1, NFIB, EID1, PLPBP, NBR1, FLNA, ARHGAP35, IL16, TANC2, EXT1, PATJ, DSN1, VCAM1, DTNA,
MLNR, PTPRC, PAGR1, MBNL1, LOX, DPF2, IGF2R, ING1, MMP1, IGFALS, PPP6R1, HUS1, ARHGAP33, MACO1, KDM5B, NRXN2, GNAI3, GPC4, MSX1, DOCK9, ADK, KIF22, CCKBR, GUF1

Down-regulated or lower (73):
AASDHPPT, ADAMTS9, ADRB2, AIMP2, AKT3, ANGPT2, AP1M2, APOC4, ARAP2, ARHGAP25, ASGR2, ATP2A3, ATP6V0C, ATP6V1D, ATP9A, AURKA, B3GALT1, BHLHE40, BLCAP, BNC2, CALML5, CCHCR1, CCL5, CEP83, CETN3,
CHD3, COL11A1, CREB1, CYP1A1, DAXX, DEGS1, DENR, DHRS2, DNAJC4, DSP, EHMT1, EIF1AX, ELK4, ERG28, FAM120A, FAM149B1, FGFR2, FKBP4, GABRA4, GABRR2, HCN2, HLA-DRA, IKBKB, JADE2, JMJD6,
KYAT3, LINC00652, LRP10, MYL9, NALF2, OPLAH, PGRMC1, POP4, PSMC6, RAB21, RBM15B, SH3BP5, SHB, SLC25A16, SLC25A46, STAT5B, TNFRSF4, TOP2A, TPD52L2, UBE2J1, USP14, WDR83OS, ZNF148

Gene list: CPC014 A549 24H-geldanamycin-10.0
